IST1
Homo sapiens, CM4AI KOLF21J CRISPRi Gene Perturbation Atlas, Harmonizome

Up-regulated genes (314):
FCRL5, SHD, PCDHGB2, HPCA, IZUMO4, FAM151A, RAB14, STK35, CCDC152, VWC2L, CABS1, CCDC200, TREH, GFAP, NPIPA9, CIMIP5, LMOD3, XKR4, NDRG1, C1orf105, EIF3CL, GATA1, CASKIN1, MPG, SPDYE16,
LOC107986837, KCNRG, PABPC1L2A, TMEM72, RAI2, KISS1, SRSF6, SOSTDC1, FIMP1, IFNL4, EPO, PTGDS, CDCP2, H1-4, KCNK2, CLEC3A, ALKAL1, CC2D1A, NNT, FBLN5, SPMIP11, LAYN, RPS7, ZC3H11D, ARL11,
FCN3, RPL34, NKX2-2, MTHFD2, EIF1B, DDHD2, PDYN, ZBTB39, SPATA22, ADGRA1, PAG1, OR2A25, TEX53, MRPL45, TMPRSS6, ISG20, ACRBP, LAIR1, THADA, CHAF1A, ZC3H12D, EVI2A, POLI, MRPL53, SHBG,
MORC1, PTPN14, ASCL2, MSL1, RPL30, ZNRF3, DAND5, MMP19, NOTCH4, TEX26, AWAT1, ZNF850, C1QTNF7, ZNF142, DHRS9, TFEB, SLC22A7, NRBF2, MTDH, FZD8, DCDC2B, CYSLTR1, RFTN1, AMIGO3, MAP3K7CL,
POLR1B, COX7A1, LCN2, FOXA1, GK3, C1orf167, PAGE4, ERVW-1, GRM2, TAS2R46, COL20A1, GATA3, ZNF683, SPATA2, AKAP19, AIFM3, WAS, SPI1, CLIC1, CALCOCO1, DOC2B, KIZ, EBF4, PTGDR, PSD2,
P2RY6, LRP8, MYOT, CLEC20A, DNAH6, DAPK2, HLX, ZNF575, DCT, C2CD4B, AGTRAP, SH3D19, NCR3LG1, ATOH7, TCP11, GPBAR1, CIMAP1B, ZNF653, EPOP, DPPA3, IGSF22, NXPE3, GPT, VAT1, NWD1,
ANKK1, CCDC87, VRTN, MAFF, TTLL13, DTNB, ARMC12, CD68, MPL, ZNF383, ZPLD1, AMH, FGF8, EXT2, SYCP2, ZEB1, NFILZ, OR5V1, SERPINB8, DIRAS3, UBR4, SLFNL1, IQCC, LY6S, INSRR,
H2AZ1, C8orf74, EMCN, XCL1, PRRT4, IQSEC3, DMBX1, LY86, SIK2, TUBA3D, PTGFR, CTSE, ZNF436, STRIT1, CLDN5, IDUA, TRIM29, ZNF544, ISLR2, MS4A12, OR9H1, WFDC8, HNRNPA2B1, CCDC27, TEX13B,
CHST12, ADGRF5, ZFP36L2, AHCYL2, NPNT, MESP1, KCNE2, PRTN3, SPRR1B, CES3, CST11, DDX4, KREMEN2, OPRL1, PCDHB1, KLHL33, ZNF580, FCAR, KLK13, CRHR1, CALR3, GLIPR1, RTP1, RBM44, CARD19,
NR1D1, PCDHAC2, AKR1B15, IL16, HHEX, ZCWPW1, MEIOSIN, LRRTM1, CNDP1, MEPE, CELF3, CCDC166, NOTCH2NLR, KLK10, MLF1, ZNF391, CHPF, HSPB6, SYCE3, ADCY4, ZMIZ2, MAPK8IP2, CCR9, MAG, PAX6,
N4BP2L1, ZNF43, CFL2, TRHDE, OTULINL, LDHAL6A, SLC23A3, FBXO40, TSPAN8, LHFPL4, IL1A, HUS1B, TTC28, MS4A15, AKNAD1, GALNT8, OPA3, VAMP8, ALOX15, MFSD11, YTHDF1, POF1B, PDE7B, EFCAB9, MYOCOS,
PKD2L1, LTO1, HECW1, FGFBP2, CATSPERZ, ARHGAP39, H1-10, SLCO1C1, FNDC9, OAZ1, GRIN2C, PSEN2, SULT2B1, AKAP14, AAGAB, AMN, AVPR2, PPP1R14D, PTPRB, HTR4, NUDT18, CAGE1, NDUFV3, CNGB3, PLA2G4D,
MYDGF, ARR3, H3C14, GALR3, TUBB3, CD101, KCNIP2, EXTL3, POM121L2, PRDX1, CISD3, LRRK2, SPACA5, CHRNA6
